Set: CPC006 MDST8 6H-cot-10b-44.4
Species: Homo sapiens
Database: Enrichr library LINCS L1000 Chem Pert
Set type: genes differentially expressed after treatment with a drug or compound
Resource: https://clue.io/

Up-regulated or higher (72):
ACO2, ADAMTS8, ADCY2, ADH5, AFF3, ALG8, APAF1, APOBEC3A, ARID5B, ARL6IP4, ART3, ATG3, ATP2B2, ATXN10, BEX4, BHMT2, CACNA1D, CAV1, CCL25, CCND3, CD244, CD74, CEP57, CHGA, CLEC16A,
CLTB, COPS7A, CORIN, CPS1-IT1, CRKL, CYP1A2, DAG1, DAP, DDB2, DHRS7, DNAJC24, DYNLL1, EEF1D, EIF4E, ETF1, FGA, GOLGA1, HERC6, HHLA1, HPRT1, HUS1, IMPDH1, ITGB4, KLHL22, KLRK1,
KRT12, MAT2A, MBD3, MBNL1, MNAT1, MYBL2, NR2E3, PCLAF, POLE2, PRKAG2, PSIP1, PVALB, PVR, RAD51C, RBM15B, SLC27A3, SYK, TACC2, TIMELESS, TOMM70, UBQLN2, ZNF10

Down-regulated or lower (140):
- AASS (aminoadipate-semialdehyde synthase)
- ABCC6 (ATP binding cassette subfamily C member 6)
- ABCC8 (ATP binding cassette subfamily C member 8)
- ABHD6 (abhydrolase domain containing 6, acylglycerol lipase)
- ACAA1 (acetyl-CoA acyltransferase 1)
- ACAA2 (acetyl-CoA acyltransferase 2)
- ACSBG1 (acyl-CoA synthetase bubblegum family member 1)
- AKR7A3 (aldo-keto reductase family 7 member A3)
- ALMS1 (ALMS1 centrosome and basal body associated protein)
- ANK2 (ankyrin 2)
- ARHGAP33 (Rho GTPase activating protein 33)
- ASAP2 (ArfGAP with SH3 domain, ankyrin repeat and PH domain 2)
- ASB1 (ankyrin repeat and SOCS box containing 1)
- ASMT (acetylserotonin O-methyltransferase)
- ATP5MG (ATP synthase membrane subunit g)
- ATXN7L1 (ataxin 7 like 1)
- B3GALT1 (beta-1,3-galactosyltransferase 1)
- BAD (BCL2 associated agonist of cell death)
- BBIP1 (BBSome interacting protein 1)
- BCAR3 (BCAR3 adaptor protein, NSP family member)
- BECN1 (beclin 1)
- BNC2 (basonuclin zinc finger protein 2)
- CA4 (carbonic anhydrase 4)
- CACNB1 (calcium voltage-gated channel auxiliary subunit beta 1)
- CAPN10 (calpain 10)
- CCDC40 (coiled-coil domain 40 molecular ruler complex subunit)
- CCDC92 (coiled-coil domain containing 92)
- CCL5 (C-C motif chemokine ligand 5)
- CCND1 (cyclin D1)
- CD164 (CD164 molecule)
- CD4 (CD4 molecule)
- CDC14B (cell division cycle 14B)
- CDC16 (cell division cycle 16)
- CDC42 (cell division cycle 42)
- CDK5R1 (cyclin dependent kinase 5 regulatory subunit 1)
- CDKN2D (cyclin dependent kinase inhibitor 2D)
- CEP85 (centrosomal protein 85)
- CHD8 (chromodomain helicase DNA binding protein 8)
- CHIC2 (cysteine rich hydrophobic domain 2)
- CLN3 (CLN3 lysosomal/endosomal transmembrane protein, battenin)
- COL10A1 (collagen type X alpha 1 chain)
- COL4A3 (collagen type IV alpha 3 chain)
- COLGALT2 (collagen beta(1-O)galactosyltransferase 2)
- COMT (catechol-O-methyltransferase)
- COPE (coat protein complex I subunit epsilon)
- COPZ1 (coat protein complex I subunit zeta 1)
- COPZ2 (coat protein complex I subunit zeta 2)
- CPSF7 (cleavage and polyadenylation specific factor 7)
- CRB1 (crumbs cell polarity complex component 1)
- CRYZ (crystallin zeta)
- CSRP1 (cysteine and glycine rich protein 1)
- CTNND1 (catenin delta 1)
- CUL9 (cullin 9)
- CYB561 (cytochrome b561)
- DEGS1 (delta 4-desaturase, sphingolipid 1)
- DNAH6 (dynein axonemal heavy chain 6)
- DYRK1B (dual specificity tyrosine phosphorylation regulated kinase 1B)
- EHMT1 (euchromatic histone lysine methyltransferase 1)
- EID1 (EP300 interacting inhibitor of differentiation 1)
- EIF2B3 (eukaryotic translation initiation factor 2B subunit gamma)
- ELSPBP1 (epididymal sperm binding protein 1)
- FAM149B1 (family with sequence similarity 149 member B1)
- FOXG1 (forkhead box G1)
- FRMPD4 (FERM and PDZ domain containing 4)
- GABRR2 (gamma-aminobutyric acid type A receptor subunit rho2)
- GATD3 (glutamine amidotransferase class 1 domain containing 3)
- GCLC (glutamate-cysteine ligase catalytic subunit)
- GLP2R (glucagon like peptide 2 receptor)
- GLRX2 (glutaredoxin 2)
- GPAA1 (glycosylphosphatidylinositol anchor attachment 1)
- GYG2 (glycogenin 2)
- H4C4 (H4 clustered histone 4)
- HBB (hemoglobin subunit beta)
- HDAC6 (histone deacetylase 6)
- HDC (histidine decarboxylase)
- HFE (homeostatic iron regulator)
- HLA-DMA (major histocompatibility complex, class II, DM alpha)
- HNRNPH2 (heterogeneous nuclear ribonucleoprotein H2)
- HOMER2 (homer scaffold protein 2)
- HOXB8 (homeobox B8)
- HROB (homologous recombination factor with OB-fold)
- IFRD1 (interferon related developmental regulator 1)
- IGF1R (insulin like growth factor 1 receptor)
- IGF2R (insulin like growth factor 2 receptor)
- IGFALS (insulin like growth factor binding protein acid labile subunit)
- IL12A (interleukin 12A)
- IL16 (interleukin 16)
- IREB2 (iron responsive element binding protein 2)
- ITGA8 (integrin subunit alpha 8)
- KDSR (3-ketodihydrosphingosine reductase)
- KERA (keratocan)
- KIR3DL1 (killer cell immunoglobulin like receptor, three Ig domains and long cytoplasmic tail 1)
- KRT31 (keratin 31)
- LDB3 (LIM domain binding 3)
- LINC00574 (long independently transcribed non-coding RNA 574)
- LINC01565 (long independently transcribed non-coding RNA 1565)
- LRPAP1 (LDL receptor related protein associated protein 1)
- LYRM1 (LYR motif containing 1)
- MBOAT7 (membrane bound acylglycerophosphatidylinositol O-acyltransferase MBOAT7)
- NCK2 (NCK adaptor protein 2)
- NOTCH1 (notch receptor 1)
- OXCT1 (3-oxoacid CoA-transferase 1)
- PDE4DIP (phosphodiesterase 4D interacting protein)
- PGRMC1 (progesterone receptor membrane component 1)
- PMP22 (peripheral myelin protein 22)
- PPID (peptidylprolyl isomerase D)
- PPP2R5D (protein phosphatase 2 regulatory subunit B'delta)
- PRR7 (proline rich 7, synaptic)
- PUF60 (poly(U) binding splicing factor 60)
- RADX (RPA1 related single stranded DNA binding protein, X-linked)
- REEP4 (receptor accessory protein 4)
- RPN1 (ribophorin I)
- RUVBL1 (RuvB like AAA ATPase 1)
- SEC61A2 (SEC61 translocon subunit alpha 2)
- SIGLEC8 (sialic acid binding Ig like lectin 8)
- SKIC2 (SKI2 subunit of superkiller complex)
- SMNDC1 (survival motor neuron domain containing 1)
- SNHG20 (small nucleolar RNA host gene 20)
- SNTB2 (syntrophin beta 2)
- SNX6 (sorting nexin 6)
- SPAG7 (sperm associated antigen 7)
- SPICE1 (spindle and centriole associated protein 1)
- STAT5B (signal transducer and activator of transcription 5B)
- TALDO1 (transaldolase 1)
- TANC2 (tetratricopeptide repeat, ankyrin repeat and coiled-coil containing 2)
- TBC1D9 (TBC1 domain family member 9)
- XBP1 (X-box binding protein 1)
- XPNPEP2 (X-prolyl aminopeptidase 2)
- ZNF148 (zinc finger protein 148)
- ZNF232 (zinc finger protein 232)
- ZNF783 (zinc finger protein 783)
- ZNF787 (zinc finger protein 787)
- ZNF79 (zinc finger protein 79)
- ZNF821 (zinc finger protein 821)
- ZNF83 (zinc finger protein 83)
- ZNF862 (zinc finger protein 862)
- ZNHIT2 (zinc finger HIT-type containing 2)
- ZNHIT3 (zinc finger HIT-type containing 3)
- ZNHIT6 (zinc finger HIT-type containing 6)
- ZSCAN12 (zinc finger and SCAN domain containing 12)
